# CRCGN015_MCF10A.TP53.M_24H:L20

Organism: Homo sapiens
Source: Harmonizome dataset Carcinogenome Chemical Perturbation Carcinogenicity Signatures
Set type: small molecule perturbation
Association: gene-small molecule perturbation associations by differential expression of gene following small molecule perturbation
Measurement: gene expression by L1000 assay

3,3'-dichlorobenzidine 32.26 um perturbation at 24 h in MCF10A.TP53.M (Carcinogenome)

Increased expression (45):
- CXCL2 (C-X-C motif chemokine ligand 2)
- RAB21 (RAB21, member RAS oncogene family)
- IL1B (interleukin 1 beta)
- EDEM1 (ER degradation enhancing alpha-mannosidase like protein 1)
- UGDH (UDP-glucose 6-dehydrogenase)
- RRS1 (regulator of ribosome synthesis 1)
- EVL (Enah/Vasp-like)
- FGFR4 (fibroblast growth factor receptor 4)
- RELB (RELB proto-oncogene, NF-kB subunit)
- TBX2 (T-box transcription factor 2)
- H2BC12 (H2B clustered histone 12)
- CHN1 (chimerin 1)
- IKBKE (inhibitor of nuclear factor kappa B kinase subunit epsilon)
- WIF1 (Wnt inhibitory factor 1)
- YTHDF1 (YTH N6-methyladenosine RNA binding protein F1)
- IER3 (immediate early response 3)
- MARK4 (microtubule affinity regulating kinase 4)
- BID (BH3 interacting domain death agonist)
- TNIP1 (TNFAIP3 interacting protein 1)
- CXCL3 (C-X-C motif chemokine ligand 3)
- DYRK3 (dual specificity tyrosine phosphorylation regulated kinase 3)
- CEMIP2 (cell migration inducing hyaluronidase 2)
- KLHL9 (kelch like family member 9)
- G0S2 (G0/G1 switch 2)
- SH2B3 (SH2B adaptor protein 3)
- H2BC5 (H2B clustered histone 5)
- TMEM74B (transmembrane protein 74B)
- H2BC9 (H2B clustered histone 9)
- TBC1D15 (TBC1 domain family member 15)
- GNA11 (G protein subunit alpha 11)
- NUCB2 (nucleobindin 2)
- CIAO2B (cytosolic iron-sulfur assembly component 2B)
- CADM1 (cell adhesion molecule 1)
- TRAPPC6A (trafficking protein particle complex subunit 6A)
- ARL14 (ARF like GTPase 14)
- ADRM1 (ADRM1 26S proteasome ubiquitin receptor)
- KLC3 (kinesin light chain 3)
- H1-2 (H1.2 linker histone, cluster member)
- DLX2 (distal-less homeobox 2)
- HPRT1 (hypoxanthine phosphoribosyltransferase 1)
- PPM1F (protein phosphatase, Mg2+/Mn2+ dependent 1F)
- HCCS (holocytochrome c synthase)
- SLC25A13 (solute carrier family 25 member 13)
- MANF (mesencephalic astrocyte derived neurotrophic factor)
- PTGS2 (prostaglandin-endoperoxide synthase 2)

Decreased expression (90):
TXNDC9, TARBP1, DSG2, ANKRD10, MPC2, ISOC1, DNAJC15, CD81, CRTAP, OXCT1, HSD17B11, CD320, NRIP1, RPS5, FPGS, LSM5, SPAG7, KHDC4, CRYL1, LSM2, PCCB, IGFBP7, COXFA4, COA3, DPY19L1,
PSRC1, SESN1, SUOX, FIS1, ALDOC, AGAP4, SNRPE, PRR15L, HOXA5, TMEM14B, PPA2, TCEA2, PGM1, ZNHIT3, ADGRL3, PCCA, DNM1, QARS1, CDK1, HADH, CHST10, C2CD5, TOP2A, LOC107986346, RPL29,
BCKDHB, SLC15A2, HERC6, FOXO4, ZNF606, PMF1-BGLAP, PSMG2, ABCB8, AKR7A2, RPL19, CNNM3, BASP1, RPS27L, MGST3, SMPD4, PIH1D1, CSK, ADGRE5, CKS2, SLC25A5, RPL34, P4HTM, RPL10A, RPS8, NDUFB7,
ZNRF2, ZNF510, NIT2, TRAPPC2L, PTPN18, NUSAP1, TSPAN14, SLC37A4, DBNDD1, CDK4, CBY1, C1GALT1C1, PLAC8, GLDC, NNT
